# BRD-K52911425_GDC-0941_MDAMB231_24_h_3.33_um

Organism: Homo sapiens
Source: Harmonizome dataset LINCS L1000 CMAP Signatures of Differentially Expressed Genes for Small Molecules
Set type: small molecule perturbation
Association: gene-small molecule associations by differential expression of gene following small molecule perturbation
Measurement: gene expression by L1000 assay

Increased expression (31):
- 1060P11.3
- ADD3 (adducin 3)
- ASS1 (argininosuccinate synthase 1)
- ATP9A (ATPase phospholipid transporting 9A)
- CCNG2 (cyclin G2)
- COLEC12 (collectin subfamily member 12)
- DNAJB9 (DnaJ heat shock protein family (Hsp40) member B9)
- EFEMP1 (EGF-like fibulin extracellular matrix protein 1)
- EFNA1 (ephrin A1)
- EPAS1 (endothelial PAS domain protein 1)
- ETV1 (ETS variant transcription factor 1)
- FDFT1 (farnesyl-diphosphate farnesyltransferase 1)
- FHL1 (four and a half LIM domains 1)
- GAA (alpha glucosidase)
- HMGCS1 (3-hydroxy-3-methylglutaryl-CoA synthase 1)
- IDI1 (isopentenyl-diphosphate delta isomerase 1)
- IKZF1 (IKAROS family zinc finger 1)
- INSIG1 (insulin induced gene 1)
- LDLR (low density lipoprotein receptor)
- MMD (monocyte to macrophage differentiation associated)
- MSMO1 (methylsterol monooxygenase 1)
- PXDN (peroxidasin)
- RBKS (ribokinase)
- SCD (stearoyl-CoA desaturase)
- SQLE (squalene epoxidase)
- TFPI2 (tissue factor pathway inhibitor 2)
- TIMP3 (TIMP metallopeptidase inhibitor 3)
- TMSB15A (thymosin beta 15A)
- TPP1 (tripeptidyl peptidase 1)
- TRIM2 (tripartite motif containing 2)
- VEGFA (vascular endothelial growth factor A)

Decreased expression (22):
ANP32E, AQP3, BOP1, CA2, CCNF, CEACAM1, CLIC3, CTPS1, EEF1D, FAS, FCER1A, GTPBP8, IGKC, KRT5, LTF, MSMB, PLA2G2A, PLAC8, PLBD1, RANBP1, SPP1, TACSTD2
